CPC005 HA1E 24H-dihydroergocristine-10.0
Homo sapiens, Enrichr library LINCS L1000 Chem Pert

Set type: genes differentially expressed after treatment with a drug or compound
Resource: https://clue.io/

Up-regulated or higher (115):
- CTSE (cathepsin E)
- ZNF407 (zinc finger protein 407)
- ITM2B (integral membrane protein 2B)
- PGGT1B (protein geranylgeranyltransferase type I subunit beta)
- ITGA2 (integrin subunit alpha 2)
- IFT81 (intraflagellar transport 81)
- ATP6V0A1 (ATPase H+ transporting V0 subunit a1)
- RPA2 (replication protein A2)
- IGHM (immunoglobulin heavy constant mu)
- OAT (ornithine aminotransferase)
- CTSB (cathepsin B)
- MOG (myelin oligodendrocyte glycoprotein)
- PLCE1 (phospholipase C epsilon 1)
- GPRASP3 (G protein-coupled receptor associated sorting protein family member 3)
- MVB12B (multivesicular body subunit 12B)
- ADRA1A (adrenoceptor alpha 1A)
- EPS15 (epidermal growth factor receptor pathway substrate 15)
- NPRL3 (NPR3 like, GATOR1 complex subunit)
- P2RY13 (purinergic receptor P2Y13)
- IPPK (inositol-pentakisphosphate 2-kinase)
- CTNNAL1 (catenin alpha like 1)
- ACHE (acetylcholinesterase (Yt blood group))
- CDV3 (CDV3 homolog)
- KRT4 (keratin 4)
- LPAL2 (lipoprotein(a) like 2 (pseudogene))
- SIGLEC8 (sialic acid binding Ig like lectin 8)
- EP400 (E1A binding protein p400)
- CLINT1 (clathrin interactor 1)
- CCNB2 (cyclin B2)
- CAPN7 (calpain 7)
- HUS1 (HUS1 checkpoint clamp component)
- MMP2 (matrix metallopeptidase 2)
- PRPF18 (pre-mRNA processing factor 18)
- POU4F2 (POU class 4 homeobox 2)
- KCND3 (potassium voltage-gated channel subfamily D member 3)
- MEAK7 (MTOR associated protein MEAK7)
- OASL (2'-5'-oligoadenylate synthetase like)
- TAPBPL (TAP binding protein like)
- WASHC3 (WASH complex subunit 3)
- RAP1GDS1 (Rap1 GTPase-GDP dissociation stimulator 1)
- PAX4 (paired box 4)
- TBC1D1 (TBC1 domain family member 1)
- IFNAR1 (interferon alpha and beta receptor subunit 1)
- KLHL27 (kelch like family member 27)
- ITGBL1 (integrin subunit beta like 1)
- CBLL1 (Cbl proto-oncogene like 1)
- TANK (TRAF family member associated NFKB activator)
- FERMT2 (FERM domain containing kindlin 2)
- CACNA1H (calcium voltage-gated channel subunit alpha1 H)
- ITPK1 (inositol-tetrakisphosphate 1-kinase)
- LILRB3 (leukocyte immunoglobulin like receptor B3)
- INTS9 (integrator complex subunit 9)
- CIZ1 (CDKN1A interacting zinc finger protein 1)
- SPICE1 (spindle and centriole associated protein 1)
- CBLB (Cbl proto-oncogene B)
- PRKX (protein kinase cAMP-dependent X-linked catalytic subunit)
- FOXM1 (forkhead box M1)
- CPSF7 (cleavage and polyadenylation specific factor 7)
- GNA15 (G protein subunit alpha 15)
- NRXN3 (neurexin 3)
- MARS1 (methionyl-tRNA synthetase 1)
- CPD (carboxypeptidase D)
- DECR2 (2,4-dienoyl-CoA reductase 2)
- TADA3 (transcriptional adaptor 3)
- BATF (basic leucine zipper ATF-like transcription factor)
- PPP1CA (protein phosphatase 1 catalytic subunit alpha)
- CLTA (clathrin light chain A)
- DYRK2 (dual specificity tyrosine phosphorylation regulated kinase 2)
- CNDP2 (carnosine dipeptidase 2)
- HSPG2 (heparan sulfate proteoglycan 2)
- PIP (prolactin induced protein)
- AURKA (aurora kinase A)
- MAPRE3 (microtubule associated protein RP/EB family member 3)
- ITCH (itchy E3 ubiquitin protein ligase)
- BRD3OS (BRD3 opposite strand)
- UBR7 (ubiquitin protein ligase E3 component n-recognin 7)
- GRWD1 (glutamate rich WD repeat containing 1)
- IL16 (interleukin 16)
- MLEC (malectin)
- LTBP4 (latent transforming growth factor beta binding protein 4)
- CEP76 (centrosomal protein 76)
- CRYGB (crystallin gamma B)
- LAMP2 (lysosome associated membrane protein 2)
- HS3ST3A1 (heparan sulfate-glucosamine 3-sulfotransferase 3A1)
- CACNA1G (calcium voltage-gated channel subunit alpha1 G)
- BAZ2A (bromodomain adjacent to zinc finger domain 2A)
- LSM14A (LSM14A mRNA processing body assembly factor)
- NEMP1 (nuclear envelope integral membrane protein 1)
- CRELD2 (CRELD disulfide isomerase 2)
- SYNRG (synergin gamma)
- PLA2G2E (phospholipase A2 group IIE)
- ARID4B (AT-rich interaction domain 4B)
- IL17RC (interleukin 17 receptor C)
- IRF1 (interferon regulatory factor 1)
- IGHMBP2 (immunoglobulin mu DNA binding protein 2)
- IFT122 (intraflagellar transport 122)
- NTRK2 (neurotrophic receptor tyrosine kinase 2)
- IGF1R (insulin like growth factor 1 receptor)
- DIMT1 (DIM1 rRNA methyltransferase and ribosome maturation factor)
- PRPF4 (pre-mRNA splicing tri-snRNP complex factor PRPF4)
- ZNF646 (zinc finger protein 646)
- CEND1 (cell cycle exit and neuronal differentiation 1)
- HIF1A (hypoxia inducible factor 1 subunit alpha)
- CDC14B (cell division cycle 14B)
- HHLA1 (HHLA1 neighbor of OC90)
- RELB (RELB proto-oncogene, NF-kB subunit)
- DPP4 (dipeptidyl peptidase 4)
- KNG1 (kininogen 1)
- PIP4K2A (phosphatidylinositol-5-phosphate 4-kinase type 2 alpha)
- PTMA (prothymosin alpha)
- CDH3 (cadherin 3)
- CYP2E1 (cytochrome P450 family 2 subfamily E member 1)
- ACO2 (aconitase 2)
- THAP9 (THAP domain containing 9)
- IREB2 (iron responsive element binding protein 2)

Down-regulated or lower (70):
KCNJ5 ETV6 ATP13A1 NALF2 CPS1 ARHGEF2 VGLL4 BTC CEP135 ADSS2 ATF7IP HCG4B CPNE6 HEBP2 ARHGAP25 HSBP1 CUL5 CEP83 ETHE1 ESS2 SMC4 CALCB LOC220594 CHST3 CAPN1
TEDC2 CYSLTR2 COASY CELSR3 EDDM3B GULP1 BGN NFE2L2 REX1BD HADHB BBIP1 DRD1 CDK5RAP3 CEP85 YJU2 COBLL1 EIF3H GPAA1 SLC2A6 ESRP2 ARL4C CAV1 CHD7 RPP38 ABHD5
BEX4 DHRS2 HFE IGFBP2 NCK2 CENPM ASAP3 CFLAR PPP1R17 NTRK2 ST3GAL5 PDIA6 FMO2 ARHGEF18 CNTLN CXCR3 CLDN14 GAPDH ANKRD36BP2 PRB1
